Perturbed factor: NFE2L2 (DataSet_01_335)
Species: Homo sapiens
Database: KnockTF
Method: differential expression after knockdown or knockout of a transcription factor or cofactor; direction is not given

Most changed genes, in the source's order (500):
DSP ST6GAL2 RNF182 TSPYL5 CYP24A1 HPGD PKIB GRB14 PMEPA1 PON3 ANXA10 PUDP FST CYP27C1 BEAN1 SLC22A3 LAYN LAMC2 VCAN EFHB MITF QPCT AFAP1L2 LINC00312 BAMBI
SPOCK1 TRHDE PLEK2 TSPAN7 COL5A1 ANXA3 STXBP6 JCAD RGS4 E2F5 PCDH9 ZBED2 EMP1 ADRB2 ITGB6 PTX3 TNC ITGA2 SLC6A15 TMOD1 SOX4 CFAP96 SPAG4 PTHLH SLC12A8
SPP1 RARB ARL4C NRCAM FHOD3 NR0B1 LMCD1 FN1 TUBA4A PSCA PRR5L RGMB SLCO2B1 SLC16A12 RNF121 TSPAN13 PTPN13 TMEM45A TNFRSF19 SAMD9 ELOVL2 PRSS3 DPYSL3 C10orf90 AKR1C1
ABI3BP GATA6 IGFBP1 MGLL COL7A1 IGFBP3 FRMD6 ETS2 CAVIN2 ALDH3A1 MISP RTKN2 PGM2L1 PTGR1 C1S PON2 AGTR1 CAPG SIPA1L2 TENT5A TMEM158 F3 CCL26 HTRA1 CCDC198
CLTRN OXTR GUCY1B1 HYI F2RL1 PAK3 LBH WWC3 DKK1 DUSP5 NID2 TRIM9 TFPI HHIPL2 MXI1 COL4A3 LAMA3 ABCG2 GPAT3 PDE5A SGK1 PGD SOWAHC MN1 PTPRE
CMTM3 ALDOC MTHFD2L NDRG1 NEXN ZHX2 SHISA9 SKIL TNS4 DPY19L2 STK38L C1R MTCL1 C11orf86 GAL TSPAN2 PTBP3 NEDD9 ADAMTS6 RETREG1 COL4A1 TPPP3 SEMA3C PDK1 SIK1
RND3 EPHB2 AOX1 EBF1 GLIPR1 PLA2G4A RGS2 CNKSR3 GBE1 TSPAN14 ANG TPM1 CD302 SLC35F3 HAVCR1 SNAI2 GPRC5A SUSD1 SIRPA INSIG1 PODXL VEGFC COL4A2 SYT13 SUSD3
GABRB3 LIFR CLDND2 FZD6 LIMCH1 GSN LTBP2 TNFAIP6 NAV1 IFNE NPC1 PDZK1IP1 RDM1 NAMPT HES6 FAT4 PIR HNF1B DOCK11 PNPLA3 EID3 MANSC1 SLFN5 FNBP1L AMIGO2
LTBP1 GALNT10 CREB5 SOX7 RAB26 CES1 DIRAS3 CNN2 SLC16A2 FBXO32 LIN7B CDK5RAP2 PID1 OTUB2 SLC4A4 RNASE4 TANC2 AGR2 FOXP1 MYPN BPGM RAB3B ALPK2 C12orf75 BCL6
SH3GL3 TBC1D8 NNT RGCC TP53I3 PCOLCE2 AADAC FAM43A DAAM1 EFHD2 P4HA3 TTPAL SLC22A1 ELF3 RAB15 CYP3A5 NUAK1 SEL1L3 DAW1 SRGN SELENOM PDGFC TRIB1 BICC1 ISM1
EPB41L2 ZNF469 PCYOX1L KCTD18 CRMP1 MX1 GSTA4 COL18A1 POP1 PLCB4 AREG SLC2A12 EFNA1 JAG1 PRR16 TGFBI ZEB2 CD68 DNAAF3 FAM89A HPSE SLC10A4 ALX1 KRT15 C3orf52
PLK2 HOXA10 KYNU PREX1 INHBB NIBAN1 BMP6 RSPO3 SYNE3 CDCP1 MB21D2 SPINT2 POU4F1 S100A4 JAK2 PLS1 ID2 AP1S3 CTHRC1 S100A16 FSTL3 PTGFRN FZD7 MIR22HG BLID
RASL11A ZNF532 ANKLE2 PTGES NEURL1B PRKAR2B TFF1 IL11 MEX3B RGS20 LXN DOCK2 FLRT2 MMP2 CTPS2 B4GALT4 DNAJC1 SH3BGR CLDN11 GPD2 KRT8 GPAT4 USP40 TMEM47 S100A3
CXCL8 BLVRB PXDC1 DLC1 UGCG COL4A4 PXDN UBE2F EPS8 ZNF92 CHST11 KAT14 NGEF DDIT4 PTGER2 HMOX1 TUSC1 SERPINE2 ABTB3 ASPHD2 GNG4 HHIP GSC SLC3A1 ARHGAP26
ARSJ ANKRD29 CRLF1 TTC39B ARHGEF18 ABI2 CD83 CABYR PDXK ZFP36 PPP1R3C PLSCR4 ZFTA KLF5 MLF1 HIBCH TBC1D2 AFG1L NEFL GCLM MAP2 CLDN2 SAMD9L TXNRD1 DGKD
NFE2L2 ALDH3B1 DSE TOB1 CXCL1 SACK1H DOCK4 HSPE1 CLEC2B SLC45A4 SGO2 PRKCH TGFB1I1 ITGB3 FRMD4B IRS2 NRIP3 LY6K MOXD1 POM121C TUFT1 FBXL13 TRIML2 RMI2 ZNF436-AS1
DNER PGBD4 SORL1 CHST2 JARID2 PTPRK NDUFB3 MATN3 SIM2 MYLK LYPLA1 EDN1 SP110 ACKR3 MPC1 ROR1 KLF10 SLC27A5 DDX60L CTSC FKBP14 ADGRA2 SIX1 HOOK3 CENPF
RIMKLA DEPTOR PAPSS2 FKBP1B PPIL3 CDH4 ATRNL1 PLIN2 HES7 NUDT6 AMMECR1 PLCG2 CD55 KIF3C TOX2 NEIL3 IDH2 TIPE3 JUN PIERCE1 KITLG COXFA4L3 PALLD TMEM42 TDO2
SLC22A4 TLE1 NATD1 FAM111B CCNYL1 AVPI1 CYTH1 DTYMK AMBP ARRB2 CA13 TESC HOXD8 EPC1 CCNJL ACOT13 SLC5A3 FSCN1 SCG5 CREG1 PITPNC1 WNT7B SERINC2 PKD1L1-AS1 LOC728613
MICU3 ZNRF3 ILKAP KANK4 RAB3IP ENO2 SLC48A1 PPP1R14A RAB38 BCAR3 SPRY1 NECTIN3 ZNF83 ATG16L1 ATP6V0A4 INAVA PARD6B OMA1 MICAL2 SERPINE1 NUDT7 FHL1 PROSER2 KIAA1549L LRRCC1
